Ibrutinib
Homo sapiens, Enrichr library LINCS L1000 Chem Pert Consensus Sigs

Set type: genes differentially expressed after treatment with a drug or compound
Resource: https://maayanlab.cloud/sigcom-lincs/#/Download

Up-regulated or higher (242):
ABCB6, ABHD4, AKAP9, AKR1B10, AKR1C1, AKR1C2, AKR1C3, ALDH3A1, ALDH3A2, ALDH5A1, ALG8, ALOX5, ANGPT1, ANOS1, ANP32A, ANP32E, AOPEP, AP5M1, AQP3, ASF1A, ASPM, ASS1, ATAD2, AUH, AUTS2,
AZU1, BCL11A, BPIFA1, BRD8, BSCL2, BST2, BTN3A3, C1S, C2CD5, C3, CALCA, CALR, CAPN1, CAPN3, CARHSP1, CAT, CCNA2, CDC20, CDC25B, CDCA3, CDH1, CEACAM6, CEBPD, CENPF, CFB,
CHI3L1, CLN3, COL1A2, COXFA4L2, CP, CX3CR1, CXCL9, DBI, DEPTOR, DHCR7, DHFR, DLGAP5, DMXL1, E2F8, EFNA1, EGFL6, EIF4G1, ELANE, EMP2, EPHX1, ERBB2, FADS1, FADS2, FAM117A, FAM13A,
FBXO9, FDFT1, FGFBP1, FGG, FMR1, FOLR1, FOXO4, FXYD3, G6PD, GABRE, GANAB, GAS1, GAS2, GINS1, GLUL, GPER1, GPX3, GSTA4, HERC6, HMGB2, HMGB3, HMGCS1, HMGN3, HMMR, HMOX1,
HPGD, HSD17B7, IDH1, IDI1, IFIT1, IFITM1, IGFBP2, IGFBP5, IMPA2, INTS8, JCHAIN, KAT6B, KCNS3, KEAP1, KIF11, KIF15, KIF20A, KLK11, KMT5B, KRT13, KYNU, LGALS3BP, LIMCH1, LPAR6, LSS,
LTF, LUC7L3, LUM, MAGEA1, MAGEA12, MAGEA3, MAGEA6, MAL, MAP2K6, MCM3, MGP, MKKS, MPPED2, MS4A6A, MSRB1, MTUS1, MUC1, MX2, MYO5C, MZB1, NCOA2, NEFH, NME4, NOTCH3, NQO1,
NQO2, NRCAM, NREP, NUPR1, OAS1, PAPOLA, PATZ1, PBXIP1, PCMTD2, PCP4, PDE3B, PELI2, PFN2, PGD, PGGHG, PIK3R3, PIMREG, PIR, PITX1, PLAAT4, PLK1, PLXND1, PNISR, POSTN, POU2AF1,
PPL, PRP4K, PRPF19, PRTN3, PSRC1, PYCARD, QPRT, RCBTB2, ROBO1, RPS4Y1, RTN3, RUNX1T1, RXRA, S100A7, S100A8, S100A9, SAP30, SCD, SCPEP1, SELENBP1, SELENOP, SERPINF1, SKP2, SLC26A2, SLC2A5,
SLC33A1, SLC35E2B, SLPI, SOBP, SPAG5, SQLE, SREBF1, SRSF1, SRSF5, ST6GAL1, STAT1, STK26, SULT1A1, SULT1A2, SYNE2, SYNRG, TBC1D31, TECR, TIA1, TK1, TM7SF2, TMSB15A, TMT1A, TNFSF10, TNS3,
TOP2A, TPX2, TRIM14, TRIM29, TRMT5, TUBD1, TYMP, UBE2C, UBE2L6, UBR2, UCP2, USP18, USP7, WFDC2, XAF1, XBP1, ZC3H4

Down-regulated or lower (249):
ADAM19, ADAMTS1, ADCY3, ADIRF, ADO, AKAP12, ALCAM, ALDH1A3, AMIGO2, ANO1, ANXA1, ANXA10, ANXA3, ANXA5, ARAP2, AREG, ARHGAP29, ASNS, ATF3, BASP1, BCAR3, BCL10, BCL2A1, BCL2L1, BDNF,
BHLHE41, BIK, BIRC2, BIRC3, BUD31, CA2, CAB39, CAMK2N1, CAPG, CARD10, CAV2, CCL4, CCN1, CCND2, CD40, CD44, CD55, CDC42EP3, CDCP1, CDKN1A, CEMIP2, CFLAR, CHAC1, CHSY1, CLTB,
CSRP1, CST1, CST6, CXCL8, DCBLD2, DDX21, DEFB1, DKK1, DLC1, DNAJC6, DSE, DUSP2, DUSP4, DUSP5, DUSP6, EDEM1, EGR1, EGR2, EGR3, EHD4, EIF5A, ELK3, EMP1, ENC1, EPHA2,
EREG, ETV5, EZR, F2RL1, F3, FAM3C, FEZ1, FHL2, FILIP1L, FJX1, FOSB, FOSL1, FXYD5, G0S2, GATA6, GATM, GC, GDF15, GEM, GLIPR1, GPR137B, GPR87, GPRC5A, GSDME, HBEGF,
HERPUD1, HOMER1, HOMER2, HPRT1, HSD11B1, IER3, IER5, IL1A, INHBA, INPP1, INPP4B, JUN, KCNK1, KLF6, KRT23, KRT81, LAMA3, LAMB3, LAMC2, LARP6, LGALS1, LGALS4, LIF, LIMA1, LOXL2,
LPXN, MAFF, MCL1, MET, MGLL, MICAL2, MMD, MMP1, MMP7, MRPS2, MT1E, MT1F, MT1G, MT1H, MT1HL1, MT1X, MT2A, MTCL1, MYRF, NFKBIA, NNMT, NPAS2, NR4A1, NR4A2, NT5E,
NUP58, OAT, OSBPL3, PDGFC, PDLIM4, PDP1, PDZD8, PEA15, PFKFB3, PHLDA1, PHLDA2, PLAT, PLAU, PLAUR, PLEK2, PLK2, PLK3, PMAIP1, PMEPA1, PPP1R15A, PRRG1, PRSS3, PSAT1, PTPN6, PTPRE,
QSOX1, RAB11FIP1, RAC2, RBP1, RCAN1, REG1A, RELB, RGS10, RGS2, RGS4, RHOC, RNASE1, RND3, RPS6KA2, S100A10, S100A2, SACS, SAT1, SCG5, SDC4, SERPINE1, SERPINE2, SH2B3, SH3BGRL3, SLC19A2,
SLC20A1, SLC30A1, SLC7A1, SMAD3, SMAGP, SMS, SMURF2, SOX9, SPOCK1, SPRED2, SPRY2, SPRY4, SRGN, SRPX, SRPX2, STK10, STK17A, STOM, STX1A, TACC1, TACSTD2, TESC, TFPI2, TGFA, TGFBR2,
THBS1, TIMP1, TIPARP, TLR4, TM4SF1, TM4SF4, TMEM158, TNFAIP3, TNFRSF10B, TNFRSF12A, TOMM34, TPBG, TSC22D2, TSPAN5, TUBB2A, TUFT1, UGCG, UPP1, VEGFC, ZBED2, ZBTB38, ZFP36L1, ZMAT3, ZYX
